Organism: Homo sapiens
Source: Enrichr library LINCS L1000 Chem Pert
Set type: genes differentially expressed after treatment with a drug or compound
Resource: https://clue.io/

Up-regulated or higher (54):
NPM1, ZXDB, NOTCH1, TSR3, PKP3, DSG2, SASH3, AMDHD2, MYO1F, PTPRF, ALDH7A1, COL2A1, AHCYL2, GOLGA1, ZWINT, KCNMA1, GAPDH, ESR1, EPAS1, ANKRD12, C6orf62, AAK1, ACTB, EFCAB11, CCDC144A,
CEP164, DEFB1, ATG12, EN1, ARHGAP35, ITGBL1, RTN3, IL1R1, HNRNPL, NR1H2, AICDA, HNRNPH2, ECEL1, PPP1R17, CCR3, CD68, FGF12, DUSP22, CDK10, AKIRIN2-AS1, BMP15, AKR1A1, FGA, ZNF329, GTF2E2,
CREB3L1, PRCP, ABCC3, AMZ2

Down-regulated or lower (54):
AASDHPPT, ADCY2, ALDH6A1, AMH, ARHGAP25, BCR, BRD3OS, CASP3, CCT5, CHD3, CHIC2, CPA2, CROCC, CTSD, DEGS1, DIMT1, DNMT1, DSP, ELK4, FBXO11, GDI2, GPR161, GTF2A2, HLA-DMA, HLA-DRA,
HOXD10, HUNK, KIF14, LDHC, LINC01565, LOX, MYL9, NIBAN1, OXCT1, RAB3A, RECK, SATB1, SESN1, SFRP1, SMNDC1, STAT5B, TRAPPC6A, ZNF783, ZNF787, ZNF79, ZNF93, ZNHIT2, ZNHIT3, ZNHIT6, ZRSR2,
ZSCAN12, ZSCAN16, ZYX, ZZEF1

Set: CPC009 VCAP 6H-BRD-K18724229-10.0
